Gene list: 35 Paired Hcc Non-Tumor GSE124535 1
Species: Homo sapiens
Database: Enrichr library RNAseq Automatic GEO Signatures Human
Study: GSE124535
Set type: genes differentially expressed between conditions of a GEO RNA-seq study

Up-regulated or higher (250):
RNF152, GNAO1, ACAA2, MYO10, LIFR, SRD5A2, GADD45G, FAM180A, ALDH2, TH, RIPOR3, DPF3, LHX2, PLGLA, TTC36, TUBE1, TMEM82, NTF3, ITLN1, CXCL14, INS-IGF2, PLAC8, AQP3, NXF3, ESR1,
FCN3, AMHR2, VIPR1, SACK1F, CLEC4M, EFNB3, GDF2, CYP1A2, APOF, OIT3, IL1RAPL2, EPB41L4B, PVALB, ZFP36, DNASE1L3, DHRS4, CETP, LCAT, RSPO3, CHST4, FXN, PAMR1, ACKR5, SIGLEC11, PGM1,
SLC35D1, ATP10B, CD4, ANGPTL6, PEMT, QDPR, PDE2A, ADRA1A, MPC1, EGR1, HMGCL, ACACB, CDA, PBLD, FCGRT, CD5L, DNALI1, TPPP2, LRAT, CLEC1B, CDHR2, CCL14, MCC, ZG16, CYP26A1,
KCNN2, ARID3C, MARCO, KCND3, RAB26, N4BP2L1, CSRNP1, PEX11G, KAZN, SAT1, PLAAT3, ERLIN1, SMUG1P1, CCBE1, CAMK2B, SLC25A37, ANKRD55, COLEC10, ACSM3, CFP, ACADVL, IGFALS, PDE11A, ATOH8, AVPI1,
DIRAS3, ASPDH, C1RL, EHD3, SLC7A8, DHRS1, RANBP3L, SLC6A13, PNPLA7, MRO, GLYAT, TRMT9B, PANK1, ID2, LDHD, CYB5D2, CA5A, STARD5, RDH16, SULT1A1, ZFP1, GREM2, HAAO, THRSP, GLS2,
SYT9, LYVE1, KRT17P4, MSRA, LPAL2, PTH1R, CXCL2, CNDP1, CLDN10, MAP2K1, ECHS1, HHIP, RCAN1, ARK2C, ACAA1, BCO2, BMPER, GALNS, GABARAPL1, STAB2, LPA, ADRA2B, MTUS2, MFSD2A, GCDH,
FOLH1B, ASS1, NMRK1, SERPINF2, SHBG, ACAD11, KIF19, KDM8, TSLP, MLYCD, ENO3, BCKDHB, HBB, MT2A, BMP10, TBXA2R, IGFBP3, IVD, NDST3, C14orf180, MGMT, NAT2, CYP2B6, LILRB5, MOGAT2,
SLC5A1, PHYHD1, SFRP5, ZGPAT, ECM1, MT1JP, SARAF, FEZ1, UBB, CIDEB, KBTBD11, ADGRG7, HK3, BDH2, RP4-583P15.15, GCH1, FCN2, ASPG, CCDC196, RP3-342P20.2, GPM6A, GPR146, GSTZ1, ZMYND12, TMEM256,
PITPNM3, SIRT3, TCIM, DBH, MT1F, TMEM220, IDO2, HBA2, RCL1, VMO1, TM6SF2, CRHBP, FITM1, PXMP2, AC005077.14, CBS, SFRP1, MAP2K3, KCNK17, ASPA, ACADS, FOS, DEPDC7, CYP39A1, SLITRK6,
NDEL1, FANCC, IL13RA2, ACOX1, PIGV, IDNK, RDH5, HAMP, COL25A1, COL6A6, EPHX2, CLTRN, CLEC4G, NPY1R, GRHPR, AADAT, ADAMTS13, SLC22A10, HEPACAM, SKAP1, FAHD2A, AGBL4, HOGA1, DACH1, WNT2

Down-regulated or lower (250):
ABCF2 ABL2 ACBD6 ACLY ACSL4 ALG1L1P ANAPC7 ANKRD27 ANLN ANXA2 APLN ARHGAP11A ARHGEF11 ASPM ATAD2 ATP6V1C1 B3GALNT2 BARD1 BCL9 BUB1 BUB1B C1orf198 C5orf34 C8orf33 C8orf76
CALU CAP2 CBX1 CCNA2 CCNB1 CCNB2 CCNE2 CCT3 CD200 CD34 CDC20 CDC25C CDC42SE1 CDC45 CDCA2 CDCA5 CDCA8 CDH13 CDKN3 CENPA CENPE CENPF CENPI CENPL CENPW
CEP41 CEP55 CHRM3 CKAP2L COG2 COL15A1 COL4A1 COP1 CREB3L2 CRYBG2 CSPG4 DCAF13 DDX12P DHX57 DHX9 DIAPH3 DIPK2B DLG5 DLGAP5 DNM3 DNMT1 DROSHA DSCC1 DTL E2F3
E2F8 EBF2 ECT2 EHD4 EMC3-AS1 ENAH EPRS1 ESM1 ETV3 EXO1 EZH2 FAM220A FKBP9 FLVCR1 GABRD GALNT10 GARS1 GBA1 GLA GMNN GTF2IP4 HEATR1 HJURP HMGB2 HMGN4
HMMR HNRNPR IGSF3 ILF2 INTS7 INTS8 IPO9 IQGAP3 ITGA6 JCAD KCNJ5 KCTD7 KHDC4 KIF14 KIF18A KIF18B KIF20A KIF2A KIF4A KIFC1 KLHL12 KPNA2 LAMA4 LAMC1 LPGAT1
LPL MACROH2A1 MAD2L1 MAGED2 MCAM MCM3 MCM4 MCM6 MDK MELK MKI67 MND1 MPZL1 MSH2 MSTO1 MTFR2 MYO5C NCAPG NCAPG2 NCAPH NDC80 NEK2 NIN NSMCE2 NTAQ1
NUAK1 NUF2 NUP133 NUP155 NUP205 NUSAP1 NVL OLFML2A OLFML2B PARP1 PBK PDGFB PEA15 PECAM1 PIGC PIK3C2B PJA1 PLVAP PODXL POGK POLQ PPP4R1 PRC1 PRCC PRIM2
PRKDC PSMD4 PSME3 PTTG1 PYGB RABIF RACGAP1 RAD54L RALGAPB RAP2A RBM3 RFC4 RFX5 RHNO1 RRM2 SAE1 SANBR SCAMP3 SEPTIN8 SESTD1 SF3B4 SKA3 SLC7A11 SMC4 SNX27
SPATS2 SPC24 SPC25 SPDL1 STC2 STIL STMN1 STX6 SUCO SUPT16H SWAP70 TAF2 TAF6 TARBP1 TBC1D31 TCF19 THY1 TOP2A TOPBP1 TP53BP2 TP53I3 TPM1 TPM3 TPR TRIP13
TRMT6 TTC13 TTK TUBA1B TXNRD1 UBAP2L UBD UBE2Q1 UBE2T UBR5 UCK2 UXS1 VIRMA VPS11 VPS33A VPS45 VPS72 WASHC2A WASHC5 WDHD1 WDR76 YWHAH YWHAZ ZKSCAN5 ZNF623
